Organism: Homo sapiens
Source: Harmonizome dataset LINCS L1000 CMAP Signatures of Differentially Expressed Genes for Small Molecules
Set type: small molecule perturbation
Association: gene-small molecule associations by differential expression of gene following small molecule perturbation
Measurement: gene expression by L1000 assay

Increased expression (77):
- 1060P11.3
- ALOX5 (arachidonate 5-lipoxygenase)
- ARG2 (arginase 2)
- BGN (biglycan)
- BMP4 (bone morphogenetic protein 4)
- CCN1 (cellular communication network factor 1)
- CD40 (CD40 molecule)
- CDC42 (cell division cycle 42)
- CDKN1A (cyclin dependent kinase inhibitor 1A)
- CEACAM6 (CEA cell adhesion molecule 6)
- CFB (complement factor B)
- CFD (complement factor D)
- CHMP4A (charged multivesicular body protein 4A)
- CNIH1 (cornichon family member 1)
- CRABP2 (cellular retinoic acid binding protein 2)
- CTBP2 (C-terminal binding protein 2)
- CXCL5 (C-X-C motif chemokine ligand 5)
- CXCL6 (C-X-C motif chemokine ligand 6)
- DDIT4 (DNA damage inducible transcript 4)
- DHRS7 (dehydrogenase/reductase 7)
- DNAJC12 (DnaJ heat shock protein family (Hsp40) member C12)
- ELOVL6 (ELOVL fatty acid elongase 6)
- FADS1 (fatty acid desaturase 1)
- FCER1A (Fc epsilon receptor Ia)
- FGFR2 (fibroblast growth factor receptor 2)
- FXYD5 (FXYD domain containing ion transport regulator 5)
- GDF15 (growth differentiation factor 15)
- GEM (GTP binding protein overexpressed in skeletal muscle)
- GLRX (glutaredoxin)
- GREM1 (gremlin 1, DAN family BMP antagonist)
- H1-0 (H1.0 linker histone)
- HMOX1 (heme oxygenase 1)
- HOXB2 (homeobox B2)
- HSPA1A (heat shock protein family A (Hsp70) member 1A)
- HSPA6 (heat shock protein family A (Hsp70) member 6)
- IER3 (immediate early response 3)
- ITM2C (integral membrane protein 2C)
- KRT18 (keratin 18)
- KRT19 (keratin 19)
- LXN (latexin)
- MAN1A1 (mannosidase alpha class 1A member 1)
- MAP7 (microtubule associated protein 7)
- MMD (monocyte to macrophage differentiation associated)
- NEFL (neurofilament light chain)
- NMU (neuromedin U)
- NPY1R (neuropeptide Y receptor Y1)
- NTS (neurotensin)
- OSBPL10 (oxysterol binding protein like 10)
- PCP4 (Purkinje cell protein 4)
- PCSK1 (proprotein convertase subtilisin/kexin type 1)
- PKIA (cAMP-dependent protein kinase inhibitor alpha)
- PLIN2 (perilipin 2)
- PLXND1 (plexin D1)
- PPBP (pro-platelet basic protein)
- PPP2R5E (protein phosphatase 2 regulatory subunit B'epsilon)
- PRKACB (protein kinase cAMP-activated catalytic subunit beta)
- PRKCH (protein kinase C eta)
- PTGDS (prostaglandin D2 synthase)
- RFX5 (regulatory factor X5)
- RGS10 (regulator of G protein signaling 10)
- S100P (S100 calcium binding protein P)
- SAT1 (spermidine/spermine N1-acetyltransferase 1)
- SERPINA1 (serpin family A member 1)
- SLC2A6 (solute carrier family 2 member 6)
- SOD2 (superoxide dismutase 2)
- SPON1 (spondin 1)
- SYT1 (synaptotagmin 1)
- TFPI2 (tissue factor pathway inhibitor 2)
- TGFBI (transforming growth factor beta induced)
- THBS2 (thrombospondin 2)
- TMEM176A (transmembrane protein 176A)
- TMEM176B (transmembrane protein 176B)
- TMSB15A (thymosin beta 15A)
- TPD52L1 (TPD52 like 1)
- TPK1 (thiamin pyrophosphokinase 1)
- TRIM2 (tripartite motif containing 2)
- TSPAN13 (tetraspanin 13)

Decreased expression (33):
- BST2 (bone marrow stromal cell antigen 2)
- CCND1 (cyclin D1)
- CRIM1 (cysteine rich transmembrane BMP regulator 1)
- DMD (dystrophin)
- DSP (desmoplakin)
- EGR3 (early growth response 3)
- F3 (coagulation factor III, tissue factor)
- G0S2 (G0/G1 switch 2)
- IL1RN (interleukin 1 receptor antagonist)
- KRT16 (keratin 16)
- KRT17 (keratin 17)
- KRT6A (keratin 6A)
- LARP1 (La ribonucleoprotein 1, translational regulator)
- LPL (lipoprotein lipase)
- LTBP1 (latent transforming growth factor beta binding protein 1)
- MACF1 (microtubule actin crosslinking factor 1)
- MAGEA3 (MAGE family member A3)
- MAGEA6 (MAGE family member A6)
- MECOM (MDS1 and EVI1 complex locus)
- MEIS1 (Meis homeobox 1)
- PODXL (podocalyxin like)
- POSTN (periostin)
- PRDX4 (peroxiredoxin 4)
- RGS1 (regulator of G protein signaling 1)
- RPS4Y1 (ribosomal protein S4 Y-linked 1)
- RRP12 (ribosomal RNA processing 12 homolog)
- RRP8 (ribosomal RNA processing 8)
- S100A2 (S100 calcium binding protein A2)
- SPRR1B (small proline rich protein 1B)
- TKTL1 (transketolase like 1)
- TNS1 (tensin 1)
- TNS3 (tensin 3)
- TSPAN8 (tetraspanin 8)

Gene list: BRD-K65904652_-666_MCF7_6.0_h_10.0_um
